Organism: Homo sapiens
Source: Harmonizome dataset LINCS L1000 CMAP Signatures of Differentially Expressed Genes for Small Molecules
Set type: small molecule perturbation
Association: gene-small molecule associations by differential expression of gene following small molecule perturbation
Measurement: gene expression by L1000 assay

Increased expression (43):
- CD24 (CD24 molecule)
- NSDHL (NAD(P) dependent 3-beta-hydroxysteroid dehydrogenase NSDHL)
- HMGCR (3-hydroxy-3-methylglutaryl-CoA reductase)
- EFEMP1 (EGF-like fibulin extracellular matrix protein 1)
- YARS1 (tyrosyl-tRNA synthetase 1)
- TSC22D3 (TSC22 domain family member 3)
- SYBU (syntabulin)
- MARS1 (methionyl-tRNA synthetase 1)
- SLC7A11 (solute carrier family 7 member 11)
- CLIC4 (CLIC family member 4)
- IDI1 (isopentenyl-diphosphate delta isomerase 1)
- G6PD (glucose-6-phosphate dehydrogenase)
- SQLE (squalene epoxidase)
- XPOT (exportin for tRNA)
- SLC3A2 (solute carrier family 3 member 2)
- STC2 (stanniocalcin 2)
- SLC7A5 (solute carrier family 7 member 5)
- LMO4 (LIM domain only 4)
- IARS1 (isoleucyl-tRNA synthetase 1)
- TRIB3 (tribbles pseudokinase 3)
- HERPUD1 (homocysteine inducible ER protein with ubiquitin like domain 1)
- SHMT2 (serine hydroxymethyltransferase 2)
- ASNS (asparagine synthetase (glutamine-hydrolyzing))
- AARS1 (alanyl-tRNA synthetase 1)
- NIBAN1 (niban apoptosis regulator 1)
- DHCR7 (7-dehydrocholesterol reductase)
- ME1 (malic enzyme 1)
- CARS1 (cysteinyl-tRNA synthetase 1)
- IGFBP5 (insulin like growth factor binding protein 5)
- PHGDH (phosphoglycerate dehydrogenase)
- MSMO1 (methylsterol monooxygenase 1)
- INSIG1 (insulin induced gene 1)
- KRT19 (keratin 19)
- GCLM (glutamate-cysteine ligase modifier subunit)
- SYNE3 (spectrin repeat containing nuclear envelope family member 3)
- SARS1 (seryl-tRNA synthetase 1)
- CYP51A1 (cytochrome P450 family 51 subfamily A member 1)
- HMGCS1 (3-hydroxy-3-methylglutaryl-CoA synthase 1)
- MTHFD2 (methylenetetrahydrofolate dehydrogenase (NADP+ dependent) 2, methenyltetrahydrofolate cyclohydrolase)
- DDIT4 (DNA damage inducible transcript 4)
- SCD (stearoyl-CoA desaturase)
- ALDH2 (aldehyde dehydrogenase 2 family member)
- CEBPG (CCAAT enhancer binding protein gamma)

Decreased expression (5):
- MECOM (MDS1 and EVI1 complex locus)
- FGFR4 (fibroblast growth factor receptor 4)
- TFPI2 (tissue factor pathway inhibitor 2)
- ORC1 (origin recognition complex subunit 1)
- GRB7 (growth factor receptor bound protein 7)

Set: BRD-K04534322_-666_HT29_6.0_h_10.0_um
